transfection with siRNA targeting metastasis suppressor MAP2K7 GSE53668 mcf7:255
Homo sapiens, Enrichr library MCF7 Perturbations from GEO

Study: GSE53668
Set type: genes differentially expressed in MCF7 cells after a perturbation
Resource: http://www.ncbi.nlm.nih.gov/geo/

Up-regulated or higher (349):
MMADHC, OAZ1, SSR2, EIF1B, RNF11, POLE3, MT-ND4, SERINC1, COX5A, TMEM14C, GAS5, KDELR2, ELOB, RPS13, WAC-AS1, MAL2, PNRC1, CMTR2, IRX3, CCNI, CA2, MT-ND6, H2AJ, CMPK1, CNIH1,
ARMCX1, NACA4P, SMG8, SYPL1, HSPE1, POLR1D, RAD21, RPL28, APEX1, NECAB1, COX5B, ATP5MJ, RAB6A, PTMAP5, RPL7, NDUFA8, EEF1B2, ATP5MC3, FTL, UNG, RPS27A, RPL4, NHP2, PFN2, DCPH1,
RXRA, ZNG1A, SNHG19, THOC7, RPL29, VPS25, UBP1, COX8A, CRABP2, ZFAS1, NUDT19, AMZ2, NPY1R, NR2F2, SUMO2, CMC1, LAMTOR1, HMGN3, CMBL, MIF, UHRF1, NDUFB9, IER3, ARPC3, ORC6,
TOMM7, EPCAM, SEC23A, BAMBI, PHLDA2, SLC25A43, TXN, FBL, RNF114, PRDX1, BEX3, NPTN, KIAA1191, GNB2, CBX4, GATA3, TBCA, ELOC, FTH1P5, ATP5F1E, DYNLL1, COX6B1, GOLPH3, ABRACL, SLC27A6,
NAF1, LMNB1, MRPL36, PKIB, PSMA6, BCAS3, NDUFB10, NME4, SOD1, SUMO4, NDUFC2, NAA50, CYC1, H2BC12, PTP4A1, TSPAN13, HNRNPUL1, CAPZA1, XBP1, GREB1, CBX3, COX7A2L, PARK7, FBP1, NEDD8,
TPD52, SMIM26, BRK1, BAG3, AKR1C2, SCOC, WSB2, RPL18AP3, MRPL28, RPL11, GCSHP5, PLEKHF2, MORF4, CD164, ATP5MG, MT-CO3, TMX1, MTPN, TIMCC, C12orf75, PRMT6, PUM1, DECR1, KCTD3, RPL38,
SKP1, PPA1, TMEM14A, TOP2B, MAGED1, RHPN2, DDIT4, CHCHD2, VAMP7, DPM1, IRF2BPL, MTCH1, POLR2I, TMEM167A, RPS25, TMEM9, SMAP1, NDUFA5, PABPC3, SEC23B, TPBG, USP32P2, COX4I1, DCAF6, ATP5ME,
NDUFC1, WDR82, EID1, SSR1, IFITM3, NDUFAB1, GNG10, ERP29, CCNG1, EEF1G, MTCH2, GTPBP4, KLF10, PHB2, MRPL33, ATP5PF, HSCB, CIAO2A, KRT10, OSTC, RPL36, CLIC1, PRDX5, CDKN1B, C1QBP,
RPL7L1, GCA, COMMD8, TSPYL4, MRPS28, MOB1A, ATP6AP1, ADI1, YWHAZ, MIR21, METRNL, TMED2, SMS, RPS3, BLVRB, LSM5, SPTLC1, SEPHS2, EIF1AX, NDUFA1, DKK1, ODC1, ARPP19, CDIPT, CAPZA2,
SLC25A6, SF3B5, PARD6B, HADHB, SDCBP, SRSF11, RPS11, LINC01003, AKR1C3, UQCR11, DBF4, RNF149, COXFA4, RPL9, DSTN, PRDX4, RPA3, PFN1, MZT2A, PTTG1IP, SNRPE, MICU2, RAP2C, RPS9, TMEM258,
LAMTOR5, NRAS, XPOT, SEC61G, ACTL6A, PFDN4, NAXE, POC1B, RCN2, NHERF1, OTUD6B, ATRAID, ATP6AP2, ATP5PO, FIS1, SELENOF, GPX4, B3GALNT1, ITGAE, H2AZ1, ZNF217, KPNA2, MDH2, NUCLEOLIN, NDUFB11,
COX7B, POLR3GL, COX7A2, ISCU, CD24, SSR4, TM9SF2, PSMB3, NMD3, RPS27L, HLA-DRB1, PFDN5, B2M, NDUFB6, TOB1, HSPA1A, MTHFD2, LOC728825, ZDHHC20, H1-2, ACKR3, EBAG9, LOC100129361, EEF2, ARPC1B,
ECHS1, DCTPP1, NELFCD, LXN, CRNDE, BZW1, MANSC1, ZNHIT1, ALG8, NDUFB4, RPS8, HNRNPC, TMEM64, PSMB1, EIF3M, SNHG6, GABARAPL2, RNASEK, UQCR10, RPL5, LYPLA1, GDE1, C12orf57, DDX5, PPP1CA,
TPI1, TCEAL1, ADIPOR1, UBA2, NQO1, AKR1C1, HSD17B10, TMED7, DCXR, HLA-A, HSPA8, BOD1, MRGBP, TSPYL1, LAPTM4B, ATP5MF, NDUFB1, FUBP3, YWHAG, NDUFA3, RPS26, MRPS24, RPS14P3, ISOC1

Down-regulated or lower (251):
ATIC MRFAP1L1 NDUFB3 HEXB SQLE UBE2C MYL12B ADIPOR2 EIF3E IARS1 FEN1 TUBB3 PABPC1 ATP6V1E1 TPR MYL12A TPT1 UBXN4 HNRNPA1P10 RPF2 GAPDH ANP32B TOP1 SMC3 ASPM
HIF1A MSMO1 EIF3D NBPF15 TPD52L1 RASGRP1 HSP90AA1 ANAPC11 HSBP1 BCAS2 UBE2T HNRNPAB H3-3B RPS2 RPL37A FDFT1 PRPF8 SLC39A6 HSPB1 VBP1 TMSB4X ILF2 S100A11 SLC6A14 RPL34
MYO5C SYTL5 HMMR EIF3A TRMT112 RPLP0 PSMD2 SET RPL36A MT1X CDK1 AMIGO2 NPM1 KYNU JPT1 AGR2 GPRC5A BUB1B SLC25A3 DBI MTHFD1 NRCAM RPS20 SYTL2 DNAJA1
NSA2 SPINT2 KIF5B RARS1 HSPA1B CKS2 POLR2G HSP90B1 RPL6 CCT2 HSPA5 IDI1 MT-ND3 PSMB4 SLC25A5 CALM2 GGCT INTS8 DHX15 LPCAT1 ATXN7L3B RAN FTSJ3 LGALS3 HMGN2
RAB31 SNRPG MT-CO1 PGAM1 CDK2AP1 ARL6IP1 CFAP20 PTMA EMP2 KTN1 DUT ITGAV CLTC PSMD6 EPRS1 MT-CO2 MAPK6 HMGB1 TOPBP1 PSMD1 PRSS23 RPL13AP6 NUP107 HUWE1 DDX39A
BCLAF1 RPL41 MT-ND2 BRIP1 S100A16 CCND1 DYNLT3 RAD51C PCBP1 ACTG1 CCT5 TUBB MORF4L1 SLC38A1 PTGES3 EEF1A1 RPS18 CEBPZ DSP INSIG1 SEC13 HMGCR MRFAP1 NACA DDX1
HNRNPA1 KRT18 DDX47 NUSAP1 CLU RPS23 TTC3 CELSR2 THOC2 EIF2S2 HMGB2 CCDC47 HNRNPA3 PTPRK DYNC1I2 KRT80 TOP2A NOP58 SCD PRC1 MPHOSPH10 RANBP1 TMSB10 RAP1B SLC38A2
TFF1 SMC4 BOLA2 RAB1A NFKBIA SERPINA3 MRPS23 ACTB DYNC2I2 MGP RPL32 MT2A RPL27 FXYD3 RPL23A HSP90AB1 ZWILCH BUB3 H3P6 PAPSS2 MKI67 S100A10 PSMD14 XRCC5 NOP10
RPL35 TNFRSF12A EXOSC9 HSPD1 TFRC CCT6A RPN2 DKC1 TUBA1A TXNIP DDX18 DEK TUBA1B HSPH1 SLIRP CDC20 RRM2 CCT3 HAT1 RASEF CDKN3 TUBA1C NBPF11 ANXA2P2 CBX1
AGR3 DAD1 GNPNAT1 DDX21 FDPS ANXA2 PKD1P1 RPSA GNL3 PDCD10 RPL3 LDHA SRP9 UBE2N RPL21 TUBB4B RPL30 CS PMEPA1 FANCI KIF20A YWHAB TXNDC5 ANXA3 NBPF14
BPTF
